Organism: Homo sapiens
Source: Harmonizome dataset RummaGEO Gene Perturbation Signatures
Set type: gene perturbation
Association: gene-gene perturbation associations by differential expression of genes across RNA-seq samples from NCBI GEO
Measurement: gene expression by RNA-seq

Increased expression (953):
FUOM, MOGAT3, RAPGEF2, TMEM255B, MAGEB2, SPOCD1, TNIP3, THEM5, GFOD1, VCL, TNFSF13B, XAGE1A, MYRFL, PPID, HBD, NPR1, TRPV2, ZNF280A, TIAM1, CDH2, FBLIM1, JAKMIP3, CCDC62, TMTC1, PRKAG2,
CD274, SUSD3, HTATIP2, MATN4, MUC19, TBX15, CA12, CTAG2, LMOD2, INHBA, ARAP2, STC2, CXCL12, C1orf115, RBMY1F, CCDC15, SLC15A3, ADHFE1, H3C7, GNGT1, SPESP1, VNN1, PDE4A, TNP2, PIK3IP1,
ULBP1, ANKRD1, PLCL1, SERPINB2, ANO1, ADAMTS16, PNMA5, IPCEF1, CCNA1, SH3RF3, PARP8, APCDD1L, MAGEA1, ECSCR, TIMP3, NQO1, FHAD1, ADGRF5, OSBPL1A, LRRC43, CALD1, ANKRD13A, PARVA, RCN3, PCYOX1,
L1CAM, PTHLH, RCSD1, TPM1, PIWIL2, ANXA8L1, BNIP5, CCDC188, SLC9C1, INHBB, CLDN1, PTCHD4, GPAT2, TCF7L2, CSF2, ISM1, SAA2, TRIM46, DOP1B, LUM, RPS6KA5, HMGA2, PLCL2, NXPE2, GJB2,
C4orf54, ENG, ASTL, MYLK2, SLC13A1, CPO, SOHLH1, EPB41L4B, DOCK5, QRICH2, CYTH4, LONRF2, SKAP1, GAGE2A, ACTR3, CHI3L1, GLIPR1, ULK2, CSGALNACT2, HS3ST3A1, CALU, DGCR8, MAOA, PARVG, EEIG2,
NLRC5, OLFML3, ARC, FAM9C, GAGE12F, ARK2C, CBL, KRT19, GIPC3, CCDC116, GKN1, RPP25, BFSP2, GRAP, ARSI, SLC7A11, SLC22A3, TIAM2, TMEM150B, DAZ2, SPANXD, DCAF8L1, SPNS1, MAGEA12, SAP25,
KDR, SCNN1G, NIFK, DPEP3, KSR1, ZNF469, TMEM26, STYK1, OR10V1, CALHM2, CDA, MPZ, PSORS1C2, TNF, STK4, GBP1, EGFL6, SEC14L3, VSIG1, MAGEA9B, PLOD2, COL21A1, CD69, ACSL1, FBXO39,
NR5A1, LHX6, GAGE12J, SPON2, SORCS1, CFHR4, ELMO1, RAB17, DTNA, ASAP2, SGK1, PMAIP1, PPA1, CXCL2, PDCD11, CUBN, H2BC3, TNFAIP3, WT1, ALDOC, IL23A, GAGE2E, UPK1B, SLC1A3, MYPN,
SLC2A9, RIOK1, LYAR, DDX53, GRIK5, ENC1, AOAH, SLC52A3, FGF5, SEMA3C, TPM2, CD9, TOX4, RBM46, CCL26, SERPINA9, ITGBL1, C6orf132, ENTHD1, TGIF2LX, TGFBR3, INPP5F, TACC1, PASD1, ATL1,
EPHA1, FBLN2, ZNF202, PRUNE2, NFE2L3, ARHGEF12, F3, PCDHB6, INPP5D, TNFRSF14, GPX7, BMPER, KRT17, PPP1R9B, APOBR, IL4I1, CRB2, SNX18, ACVR1C, SBDS, SLC25A34, RBM24, TDRD1, CTAGE1, MYEF2,
TCN2, EXT1, INPP4B, WNT6, BIRC3, PXDN, PCED1B, PON2, NMNAT2, CCDC152, SLCO1B3, CNIH3, C5orf63, CCDC136, TMEM47, PGCKA1, THEMIS2, INSYN2B, FAM24B, OTOGL, P4HA1, TRPC6, POPDC3, ZNF850, SLC25A28,
GAGE12E, STOM, ST8SIA5, CD19, CACNA1G, CT45A10, RNLS, MEOX1, BTN2A1, CCDC33, PIK3R6, IRF7, RET, IL1RAP, AWAT1, CLCNKB, PAGE2, PTGIR, CGB5, ARHGAP42, CXCR5, ATXN3L, PTX3, GALNT5, NRBF2,
GABRA5, NES, TMPRSS5, ARHGAP31, IGSF1, CRISPLD2, TLR1, ZNF521, FASN, PCDHGA11, RASA3, FNDC11, SSH1, SH3BP1, LOXL3, GRAPL, EIF3A, SLC8A2, INA, RBMY1B, HTR7, STK32B, GAGE12D, TENM1, PNLDC1,
COL13A1, GBGT1, S100A1, CIBAR2, PARP12, KLF5, VCAM1, SACK1G, PLA2G4C, SOX18, FAM178B, SH3PXD2A, PLVAP, EXPH5, TRIM55, SLITRK2, LIMK2, ATG9B, NFATC2, CSF2RB, DNMBP, TMEM123, VWC2L, UBASH3B, TRAF5,
ZNF229, RGMA, CRACD, MAGEA2B, HLA-B, MAGEA2, LGALS9C, SIX2, FRMD6, CDH13, SHISAL1, ZYG11A, GPC5, SCGB1D1, IRF8, DEPTOR, H2BC4, SLC15A5, CARD9, SSX4, AZU1, PYCARD, CCDC9B, FRG2C, DNAH5,
SLC13A3, NIPAL2, PIP4P2, PPP3CC, VPS35L, CT45A5, PKP1, APOBEC3D, CSAG3, SRGN, SNX19, CAVIN2, HAPLN1, CYP11A1, TNNC1, NOP58, ZDHHC14, BNC1, SH3RF2, ZNF175, DLX1, TNFRSF8, PDCD1LG2, MYO7B, CLEC2L,
CHST15, MAGEA10, GPR20, ABCA4, TEX2, TSPY9, BCAS1, GJA3, ELOVL3, CSAG1, GNGT2, INPP1, PLEKHG4B, GAGE12G, MT1A, SLFN13, CREB3L2, SPANXN1, CEP55, MPP4, COL9A2, ADAD2, HELZ2, HCLS1, KCNAB3,
FNIP2, TACR2, SLC28A1, ITPRID2, SDC3, FOXO6, FYB1, CPLX3, SSX1, EDNRB, TCEA3, SPTBN5, ITGB4, PAGE1, ZNF300, CD300A, ZNF518B, ADAMTS20, EHD3, MINDY4, HDGFL1, STK10, TMEM216, TMEM171, ASS1,
ZIK1, NBPF8, FAM124A, TSPAN18, NRXN2, ZFY, SERPINA5, LOXHD1, KCNQ5, EIF1AY, PTPN12, IDS, SLCO1B1, THBS2, MDK, HLA-F, DCAF4L2, RGS9BP, CAPRIN2, IL6, AGXT2, PRSS21, TXNDC15, IL1RAPL1, COL1A1,
LAMA1, KCNIP3, POLE4, REXO2, C3orf52, SEC14L2, PLEKHG1, TSPAN11, GAS7, TSPY8, FAH, WAS, DIPK1C, NOP14, RERG, ATP2B4, HIVEP3, PLPP4, JPH2, CKM, LONRF3, SAMD4A, RAB4A-AS1, PER2, DDX43,
TCF7L1, CXorf49B, ZNF418, AOX1, FERMT3, DAZ4, CGB3, DOK2, MKRN3, IL18R1, FOXO1, STN1, PTAFR, PTPN7, KYNU, FGF18, LIMA1, PLCZ1, LPAR5, TDRD9, RCOR2, RBMY1D, TUBA3C, SPTB, TNFRSF13C,
LTBP1, FABP7, VAMP1, TFAP2C, CABYR, ITPR2, GOLGA8B, DDX10, UNC13D, SERPINA3, LACC1, PDLIM5, PLB1, FOXG1, TSPYL5, TH, SPANXA2, RRM2B, BRIP1, RBM11, PCDHGB5, SMIM29, IGF2BP1, LMO7, KLHL2,
NKX6-1, MMP13, OSBPL6, NTF3, NT5E, SLC7A8, CH25H, STAT5A, RAD54B, TRPV1, GTSF1, SLC37A1, PUS3, IGFBP1, FUT7, CNRIP1, ACSL5, SNAP29, SLC2A3, PNCK, SOST, CLEC4E, METAP2, GRK5, CTAGE8,
DNM3, ERLIN1, AFAP1, DKK1, ZNF275, RAPGEF5, RBMY1E, ARFGEF3, GPR78, RABGEF1, MAOB, ZNF699, SPOCK2, CD109, ALX1, PAG1, TMPRSS11F, TFEC, AANAT, NEDD4, RASGRF2, SRRD, MAP3K8, H2BC1, MKI67,
KCNAB2, PTPRB, MYL9, NEU4, RASA4, KCNC4, TNFAIP8, PELI2, TMEM108, H2BC14, LVRN, ANKRD34B, ASB5, FGF14, TLR4, COLEC10, PTPRN2, LHFPL2, CACNA2D1, ERN1, ZNF785, KLHDC7B, WDR3, PTP4A3, ETV7,
SCNN1B, LRRC32, CTPS1, BLCAP, GLI2, TRIM75, CDCA7, MDFI, SCO2, RBM15, C10orf105, INTS8, FTCD, CASP4, MAPK8IP2, MSTN, MSLN, TMEM229B, ZPR1, IL17RE, CXCL1, ERVH48-1, CLEC5A, PCDHGA12, POGLUT3,
COL9A3, SCIN, MAGEA3, H2AC1, CXCL8, KDM7A, CPED1, SLC5A3, ADARB1, ZDHHC6, CYP2E1, CYRIB, SPATA18, LRRFIP1, PSD4, WDR91, CKAP2L, CCIN, BCL2L2, COL5A1, F2RL1, IL23R, OSBPL3, LYVE1, SPEG,
FMN1, AP3M2, MCTS2, COL16A1, DENND2D, TXNRD2, GAGE13, GALNT3, SACK1A, DDX56, WDFY2, PTGS1, PSTPIP2, UNC5B, HDAC9, TMEM131, C1orf146, S100Z, GRIN2D, STRIP2, EPB41L3, PTGES, GAGE12H, CADM1, DAAM2-AS1,
RAB11FIP4, EPPK1, TTR, LCNL1, NCOA7, FER1L6, NNAT, RFPL4B, ITGAE, SERPINB11, TSPY10, GARIN1B, HLA-G, TSKS, ATF5, AIF1L, SIPA1L1, TAMALIN, FAM153A, FGA, NCOR2, ZNF432, SPANXB1, PTPN20, PTCH1,
GADD45A, SLC6A9, NUP50, TPM4, ISYNA1, TPTE, PSD2, DCAF4L1, THY1, GFPT2, HORMAD1, RAPGEF3, CEP164, ARHGDIB, STK39, PLXNA2, CSPG4, SH2D1B, STYXL2, SATB2, SPTAN1, GOLGA7B, DHX34, TMEM125, C5orf58,
KRT86, CALHM6, DGKI, SLC26A4, GFRA2, ZNF880, GAGE12C, RAI14, POFUT4, NLRP1, DSPP, PPP4R3C, IL7R, LY6K, MAP3K7CL, FBXL13, MAGEB17, CDH20, CCL2, GBP5, PCDHGA5, WNT5A, BIRC2, KIRREL3, BECN2,
CSRP1, MAST4, CD34, CDH26, DLGAP1, SOX9, CLIC3, DPEP1, C6orf141, RASGRF1, ZNF43, TBX18, AADAC, PHETA2, PRR20G, MAGEC2, PADI1, PDLIM2, DUSP2, GYPE, ACTA2, REC8, PCDH7, RASGRP3, SERPINB5,
CCN2, SRPX, MAGEA4, LY6D, ZFP3, TEX11, CRIM1, MAGEB1, ITGA4, NCF2, EDN2, ABI3, TMTC2, ZAP70, YBX2, CLCA2, BAHCC1, PPP4R4, SRSF12, HAPLN3, TSPY2, PGF, NCAM1, SNX24, STT3A,
GOLGA8N, LYPD6B, CYGB, AMIGO2, EVC2, KLHL42, KIF7, XAGE5, F2RL2, FYRD1, PAGE2B, TMEM278, TNFSF14, DDX3Y, FAM3B, LHFPL1, POTEG, NPRL2, TUBA3E, PPL, TGM2, MARVELD1, H1-1, S100A4, TYW1,
TCIM, OR2A7, NELL2, PAGE5, MAP3K4-AS1, TYROBP, ACTBL2, PDCD1, RFX8, FYN, COL5A2, TSPY4, ZNF22, CLIP1, ECM1, SERPINB8, ATP2A3, IRAK2, FSTL5, CYTIP, DENND2A, ADSS1, LIMD1, UMODL1, SLC12A3,
TFCP2, AFF2, DYNC1I1, LPCAT2, KATNAL1, EZHIP, ROBO3, TRPC4, PKIB, MACC1, ADGRF4, STEAP1B, CT45A1, JAM2, F7, FRMPD2, RANBP1, RUNX3, JAK3, GPR158, USP9Y, STK38L, MYO18B, AKR1E2, SLC30A10,
ANK1, PCSK7, CTCFL, VEGFC, NLGN4X, F2RL3, SLC24A3, IL18, CPAMD8, MYO1B, TRPV3, KDM5D, CNKSR1, ADGRB2, ETS1, CFAP251, PNO1, CDC14A, NEGR1, ADAM23, TMPRSS11D, CXCL11, RASGEF1A, GCSAM, MAP1LC3A,
STAMBPL1, CDX1, CRACR2A, RNF17, SYTL1, ARHGEF35, MAGEA11, GRIK4, NR1I2, LIMCH1, DLX6, GPX3, SCG5, IL18RAP, AHRR, PDGFRB, NHSL2, SLITRK1, SPAAR, FLT4, SP140, SLC26A2, TAGLN, KCNA2, MARK1,
ZFYVE28, PDE4DIP, MAGEA6

Decreased expression (1129):
METTL6, CGRRF1, HIF1A, PRRG4, LRCH2, COMMD10, FBXO30, MAP3K4, GOLGA4, ZNF248, NFKBIZ, AARSD1, SLC46A1, SLC17A3, EBF3, GK, FAM222B, SUMO2, FHIP1A, IRAK1BP1, ZBTB40, SCRN1, VAT1, AJAP1, ACTR8,
AGL, ADAM22, AGPAT5, SNX27, ATP6V0A1, FZD2, KLRG1, MYOM2, DYRK2, ACVR2B, DBNDD2, KANSL1, SMARCD3, GJD3, AASS, OBSCN, PEPD, ERI1, HOXB3, CRLF3, SUPT6H, ASIC2, COL12A1, PEX11A, HDAC8,
RRAGC, SLC16A2, CHMP2B, LRP6, ENAH, SHMT1, VLDLR, NETO2, SPICE1, CARD11, CLTC, HLF, CHST9, JAK1, DCAF1, NIN, ELOVL7, PRR5L, DTNB, PHF12, FAM20C, DHRS9, RFFL, MSI2, BTBD8,
WASF3, TMEM254, ITGA1, HAVCR1, NR3C1, GINS3, SLC2A10, PCCA, DNAAF3, DENND1C, HOOK1, CCZ1B, TSPAN12, PIK3CB, SPACA9, PPARG, SLC44A3, LYRM1, ADAMTSL5, GTF3C4, TAF3, DCAKD, AIG1, APBB1, HCN3,
ABCC4, AMOTL1, ZSCAN18, RAB18, ZDHHC2, SHOX2, NMU, FCAMR, TADA1, FAIM, NR3C2, TASP1, PARD3, ZDHHC23, ICA1, CDON, HOXA10, ZNF726, STAU2, DCDC2, AK2, LYSMD1, DEFB131A, VWDE, MBD4,
MMP15, PCDHA4, CELSR3, PMS2, ATP8B2, GPC6, ARRB2, BCL7A, ID4, FBXO4, TDRP, FBXO25, SCML2, HOXA9, DAGLB, TRABD2B, SETBP1, BBS1, PABPC5, PEX12, UTP18, CTTNBP2NL, KIF23, ARSL, NSF,
ENPP4, PLCXD2, LARP4B, PTGER2, STOX2, BRSK2, BPIFB4, KCTD12, ZNHIT3, ANKRD33B, ADGRL2, MYH10, FMNL2, KLHL24, C20orf96, GABRB3, MAP7D3, ACSM3, RAB29, OTUD3, SRPX2, TCF12, HADH, TBKBP1, TUBA1A,
NUP210, MBTD1, GMNC, LRRC59, NSMCE1, PLA2R1, PIGW, RAB9B, DUSP3, CUL2, TNKS, OSBPL7, ZXDA, ZNF257, RNF115, GLCCI1, ACTR3C, PCSK5, DRC4, TRABD2A, MCM10, SLC25A23, GLIS1, TRIM37, GAN,
PICK1, LBP, PEG10, ANKMY2, ZBED3, SAMD11, FBXL20, SLC4A4, ALDH1L2, CNKSR3, MRPL3, SOX4, PARD6G, FRK, RFX3, USP9X, VSTM4, CCDC106, ID1, PPFIA3, ERCC6L, SYT16, RNF144A, DHX9, CD24,
USP32, SEMA6A, FBXL7, GPR146, FANCI, GPIHBP1, MPLKIP, TULP4, ALPK1, ZNF585B, DCTD, CBX1, DHX40, EPN2, FNBP1L, ADGRB3, CWC25, CNOT7, KBTBD7, RARRES2, TRAK2, CLBA1, BECN1, GGCT, PPP1R9A,
PCTP, MED24, LIAT1, PSG2, FBXO44, PSPH, PTCHD1, ZNF652, PRKD1, DIP2C, PAPPA, TRA2A, POLDIP2, RBBP4, MTPAP, PDK3, SLC26A11, SYNJ2, PLEKHA7, TBC1D3L, RTL8B, UCP2, ZBTB47, METAP1, CDC123,
METTL17, ULK4, TTC28, WDR72, HELZ, FGF12, RIDA, PRKAR2A, SLITRK4, SNTG1, NUBPL, TTLL3, CHD3, RSAD1, PDK2, MPP3, TLE6, MRPL32, COA1, SFMBT2, SMARCC1, NME1, MRPL58, NDUFB5, NLN,
ZFP90, PNPO, EXO1, MRPL10, TEX30, SMYD3, IFT20, C2CD3, TNFAIP6, OSBPL9, THNSL1, RBM47, CYRIA, PAAF1, ANKRD29, ZNF830, MKS1, PPP1R3G, CTPS2, HMGN5, ABCB7, GDPD1, PAX9, PGBD5, RDM1,
WDR76, FRG1, CYP26B1, RAB3IP, PROC, STMN1, LMLN, ZBTB18, SMARCE1, KCNJ8, ATG4C, MRPS23, MEX3A, PAPLN, EIF4E3, MRPS7, DCAF7, GPRASP2, SDC2, LSM5, DOCK6, CACNA1C, TRMT10A, ADAMTS15, PM20D1,
CMBL, MYO1D, FGD4, VPS37A, ARL4A, USP17L2, INVS, ADAMTS10, LAMTOR3, MRNIP, ZNF554, FBF1, TFDP2, FAM149A, RRAGD, ARPIN-AP3S2, LGALSL, PLEK, BTBD7, FAM86B1, KDM5B, PHKG1, ZNF443, UFSP2, RBBP9,
H2AZ2, NBEA, LRIG3, TP73, NR0B1, GOSR1, SULT1A1, FCGR2A, ALPK2, PLCE1, ALDH1A1, PRKAR1B, MCIDAS, RAB38, LRRK2, PPIA, CDK5RAP3, NPRL3, ZNF444, SPIRE2, SH3D19, ZNF207, TNFRSF19, ADAMTS12, ZNF114,
RHBDL2, CGNL1, UGT1A8, NINL, HOXA13, RBM4B, GLYAT, MAP3K1, GUCY1B1, TOM1L1, CCT6A, UGT2B7, NPBWR1, LSM12, CA13, ZBTB12, TSC1, SHANK2, DDX52, ATG5, NF1, TMEM178B, GAA, HOGA1, SLITRK5,
SEMA5A, PDPN, CBX3, PRKAA2, PRKX, FMO4, KLHL7, ACBD5, RBM17, SPATC1L, BBS9, LTA4H, AATF, ANKRD6, KLHDC2, PLS1, GOSR2, EZH1, CREB5, NAA30, CFAP46, MYLK, ZNF12, SFPQ, COIL,
COL4A5, SHQ1, TAOK1, SFRP4, ACSBG2, EEPD1, FYCO1, FRMD4B, LARGE1, THRB, SEPTIN6, CAMK2N1, ARB2A, GPATCH8, KNSTRN, LYPD6, RAD51C, PTPN13, CENPN, CHN1, RYBP, DLC1, MINDY3, IMPA2, MRPL30,
ZNF367, LIN7A, HIBADH, HOXB4, BMAL1, JPH1, CREM, WNT3, ADAMTSL3, PATJ, PLEKHA2, LRFN3, SATB1, LRRC37A2, MISO1, SLC1A1, GRIN2A, NLGN1, CDK13, ING3, ZMAT1, GPD1L, PIGZ, SUZ12, RTN4IP1,
RB1CC1, MPG, MASTL, FGF13, CCN3, LRBA, ABCA1, DNAJC13, ARHGAP6, CRACDL, FRMPD3, GLIS3, GLUL, MYO1E, CDH17, SMARCA1, ABCA12, C4B, CCT6B, JAG1, PKIG, PPA2, GPR162, BDH1, NDN,
TOP6BL, RNF135, CEP70, SLC16A12, CEP170, CNN3, PARP2, FAM162A, CCDC183, EGFR, PHYH, RBPMS, ZNF429, COQ5, PDSS1, MSRA, NR6A1, WWC2, MERTK, TFCP2L1, FAM117A, EIF2AK1, NUSAP1, ZNF609, PTPN3,
KICS2, DNASE2, TMA16, FAM53A, MLLT10, MIX23, SPAG9, ATP6V1C1, UNK, FGFR2, TTC8, CAMK1, AOPEP, SKIDA1, CBX5, FAM184A, L3MBTL4, PROS1, CSNK2A2, RAB40B, RHOT1, IL6R, SCAMP5, XKR6, ANKRD42,
SLFN11, CYB5D2, PLXDC2, ARHGAP39, PIP4K2A, TMT1B, HNRNPA2B1, TMSB15C, FXR1, WAC, TBL1X, KPNB1, EIF1, CHST13, UNC13B, LZTFL1, FANCC, SEZ6, CPEB1, AKR1C3, RAP1GAP2, KAT14, HDAC2, LUC7L3, ZNF385D,
HSPA14, MSL1, ERAL1, MRPS17, COA3, ZC3H12B, EFTUD2, NT5C3B, TMEM98, RPL19, GAS2L3, FARP1, ERBB2, ALDH1A3, AKAP10, MRPS35, GDAP1, GGTLC3, MNS1, GNL3, CDC27, SIRPA, ALKBH1, CPT2, JADE1,
STK26, NARS2, PLEKHH2, KCNH1, TOP2A, PAIP2B, PHF21B, MTMR10, SLC17A1, FAM194C, FANCD2, RPL7, TRO, PFKFB3, MIEN1, ENDOD1, ZNF483, APPL1, SLC23A1, MLPH, ATP5F1C, IFT22, SYK, GJB4, MRAS,
NLK, TMEM273, FAT1, GATB, RASAL2, CENPS-CORT, MARCO, ZNF747, ZMYND11, NPAS2, COG2, LRRC37B, PIP4K2B, C17orf58, RFC5, AP2B1, DCDC1, ARHGEF10, CTSV, STRBP, PIERCE1, RAB2A, TMEM63C, MAGEF1, ESD,
DDC, DNAAF19, RPL23A, UBXN7, ADAM10, POGZ, GDI2, GGNBP2, CAMTA1, RPL34, CTSC, CFAP221, RASSF2, BCL2, GRIPAP1, SNX25, KITLG, PSG5, ERO1B, MFN1, CDKN2AIP, CISH, FN3K, IDI1, SH3GL3,
MRPS10, SLCO5A1, PSMD11, ZNF497, DCLK1, PPME1, ACBD7, GPR137B, ICOSLG, ZBED6, TNRC6C, SLC25A4, BEND5, CYP4V2, NMT2, CRB3, KIF5B, EPB41L4A, NIPSNAP1, SEPTIN7, SPATA13, BKGD, OGDHL, SNX10, RNASEH2C,
DNAAF9, DNAAF11, LEF1, PKN2, IL7, CCDC34, CEP97, DEFB1, IARS1, PLD5, TCTN2, LACTB2, MARCHF8, ACP6, ABCC5, PAFAH2, MDH1B, HEXIM2, CDCA7L, MATCAP2, TELO2, VAV3, GUCY1A1, ZNF558, PITPNM3,
YME1L1, HOXA7, FAM89A, PIGU, PSG7, MED12, EME1, ELFN1, RBMX, C10orf62, KCNIP1, GPRIN3, TMEM237, PTPN11, PCDHB2, ZNF426, PLAGL1, CLDN2, HOXA3, PLAAT1, GRK3, KAT7, VWA5A, WWTR1, C14orf93,
HNRNPH1, FOLR2, PCLAF, CXXC1, PCGF2, RASSF6, SSH2, AKR1C1, TTC5, BICC1, AMACR, SEPHS1, CCDC120, NAGLU, STAC, IRF5, AXIN2, FXYD2, DOCK11, TTBK2, ZC3H10, AGA, BCKDHB, KRT10, SLC18B1,
HOXA2, BDH2, RPA3, ZNF584, OGFRL1, RAB3IL1, SHROOM4, LMF1, COX11, IQCE, APBB1IP, SLC38A5, GAB3, ZNF8, RAD51D, POTEH, SARM1, MYCL, EIF4G2, CASTOR2, MAP4K5, NEK8, C17orf75, MTMR9, DNAJB13,
RPRD2, SRR, MRPL41, MGMT, KDM4D, ANXA4, MISP3, EFHB, GPHN, ZFHX4, KCNMB4, NRP1, PDK4, AVL9, ABTB3, FOXP2, ATP7B, GALNT9, TADA2A, NUCKS1, DNAJC12, NUDT5, PRKD2, ST8SIA2, RNF128,
ZNF337, BDNF, EHHADH, PRAG1, DCAF6, SLC9A7, SKAP2, PLGLB2, KLHL13, TLR3, BRCA1, PTPRD, NEK9, PRODH2, RPL23, PSIP1, MZF1, IL21, APOOL, PTPRG, VMA12, ARHGAP24, SDK1, ERICH1, ARHGAP21,
HMGN3, DNAAF4, DNM2, LLGL1, RREB1, HSBP1, FRG2B, DNMT3A, ARHGAP8, PTER, SLC12A7, GSTCD, CYP2U1, SYTL4, HDX, WIPF2, MRPL45, ATP5PD, CUL9, OXCT1, PROCA1, SMAD1, PSG8, CARMIL1, CCDC149,
NRCAM, ZNF627, COG8, PDZK1, VEZF1, PHLDB3, CYP27B1, MAP2K6, AKT3, PLEKHA8, BOD1, TMEM86A, FILIP1L, FOXO4, NEFL, ASPH, MALT1, ACSM2A, INTS2, CFAP73, TOP2B, CD2AP, SKA2, HEATR6, ATXN7L1,
HEXIM1, NNT, SLC2A12, NIPSNAP2, MORN1, SP4, HOMEZ, COA5, MITF, MAP3K12, MINDY2, ANKRD13C, CDK12, USH1C, ABCD3, DSTYK, SYTL2, MACROD2, WNT2B, SPINK13, NBDY, ZNF727, USP2, AMMECR1, MTF2,
ITGB6, GUCA1C, TRAPPC11, DHRS11, ADAP2, PPARGC1A, INPP5J, ST6GAL1, SYNRG, ADORA1, SYBU, CCDC43, DHTKD1, USP6NL, IGFBP3, LINC02610, HLA-DMB, NFIB, MATN2, DBF4B, ZDHHC4, LPIN1, MMP7, POGLUT2, KRT222,
GPR160, ELMOD1, CDH6, ARHGEF9, S1PR1, DERA, WIPF1, BICDL1, MAGED4B, MPC2, GRB14, CCDC198, RPS3A, FHDC1, CEBPA, ANO3, CSDE1, NEIL3, PPP2R5E, KIAA0040, SHISA9, MMP24, BIVM, ZNF540, ACSF2,
TSPAN10, SRSF1, KLHL11, METTL2A, DAPK1, HNF1B, ITIH5, ATP8A1, FAHD1, SPNS2, LAMA4, ADGRE1, S100A2, NUDT11, CASC3, ZSCAN26, SLC22A23, TSPAN6, ST6GAL2, XRCC5, STRADA, HIPK2, SPOP, HNRNPC, CFAP97,
JMY, MED13L, YOD1, MPP2, TNFSF12, CHD6, MRPS30, HSD11B1L, GSTT2B, SON, LSM3, GKAP1, CLN8, AGAP1, MSX2, RPL27, ETV1, FREM2, TMEM170B, LRMDA, ACBD4, CHAD, ATXN2, PTGR2, SGSH,
MAP3K14, DOCK3, DNAJC11, DNM1, TM4SF18, VPS41, NMT1, KCNK2, MLLT3, GSK3B, CCDC80, DHX8, ACACA, SUPT4H1, TRIM9, CFI, LSM11, C14orf132, AMIGO1, RALGAPA2, PSMC3IP, PPDPFL, NFIA, ANXA9, NEIL2,
RWDD4, PRICKLE1, BLMH, NPEPPS, PHF23, BEND7, GPC4, NUP42, WNT5B, ZFP41, PLCH1, SPMIP4, MCTP1, CTSH, ACAD9, DNAJC7, CCDC57, PREX2, HOXB7, CDKL2, AAK1, PTPRS, CNOT10, ZC4H2, IGF2BP3,
SALL1, ARHGEF3, GATAD2B, NBR1, SETDB1, SLC43A1, CYB5A, EPX, CLMN, PDHX, SNX30, PRR11, ZNF607, ABCC6, RASEF, LRRC8B, LRCH1, STAT5B, ZMYM3, E2F5, RNF32, CD177, NDRG2, ZBTB46, HYKK,
BIVM-ERCC5, TENM3, ZNF570, CFAP20DC

Gene list: GSE223893_2_v_10_setd2_human
786 0 setd2 wt cell bmn10nm rep1 renal line clear carcinoma vs 786 0 setd2 ko cell dac100nm renal line clear carcinoma (RummaGEO, )
Study: GSE223893
Link: https://rummageo.com/term-search?q=GSE223893
